GSE153871 5 V 3 CYTARABINE HUMAN
Homo sapiens, Enrichr library RummaGEO DrugPerturbations 2025

Study: GSE153871
Set type: genes differentially expressed after treatment with a drug or compound
Resource: https://rummageo.com/

Up-regulated or higher (1061):
AARS1, AASS, ABAT, ABCA13, ABCA5, ABCA7, ABCB1, ABCB9, ABCD1, ABCG1, ABHD15, ABHD8, ABLIM3, ACAA1, ACADS, ACAN, ACBD7, ACHE, ACP7, ACSF2, ACSL5, ACSS2, ACSS3, ACTBL2, ADA,
ADAMTS2, ADAMTS7, ADAMTSL4, ADCY1, ADCY6, ADCYAP1R1, ADD3, ADGRA2, ADGRB2, ADPRHL1, AEBP1, AFF3, AGAP2, AIF1L, AIG1, AK1, AK3, AKAP5, AKR1B1, ALDH1L2, ALDH2, ALDH5A1, ALDOC, ALOX5, ALPK1,
ANGPTL2, ANKRD1, ANKRD24, ANKRD6, ANKRD9, ANKS1A, ANO2, ANO5, ANXA6, APBA1, APLP1, APOBEC3B, APOBEC3C, APOBEC3H, APOL1, APOL3, APOL6, ARC, AREG, ARG2, ARHGAP44, ARHGAP9, ARHGEF16, ARHGEF3, ARHGEF35,
ARL14EPL, ARL6IP5, ARMCX1, ARMCX2, ARMCX3, ARPIN-AP3S2, ARSI, ARVCF, ASAP3, ASIC1, ASMTL, ASPNAT, ASS1, ASTN2, ATOSA, ATOSB, ATP13A2, ATP1A3, ATP2B4, ATP6V0D1, ATP6V0E2, ATP9A, AUTS2, B3GNT2, B3GNT3,
B3GNT5, B4GALNT3, BACE1, BAIAP3, BCL7A, BDH2, BDKRB2, BEGAIN, BEND4, BIK, BIVM, BLACAT1, BLVRB, BMP7, BRI3BP, BST2, BTBD17, BTG2, C1D, C1QL4, C1RL, C22orf23, C2CD4C, C6orf132, CA12,
CACNA1A, CACNA1C, CACNA1G, CACNA1H, CACNA2D4, CACNB3, CACNG6, CACNG7, CADM1, CADM3, CALU, CAMK1, CAMK1D, CAMSAP3, CAPN5, CARD11, CARD6, CASKIN1, CASP10, CASP6, CASP9, CASTOR2, CCDC136, CCDC148, CCDC152,
CCDC184, CCDC188, CCDC3, CCDC8, CCDC88B, CCND3, CCNG2, CCPG1, CCRL2, CD109, CD47, CD70, CD79B, CD82, CDA, CDC42BPG, CDCP1, CDH13, CDH24, CDHR1, CDIP1, CDK18, CDK5R2, CDKN2B, CDPF1,
CDR2L, CEACAM1, CEL, CELF3, CELSR2, CEP131, CEP41, CERS6, CFAP251, CHD6, CHEK2, CHPF, CHRD, CHRDL1, CHRNA3, CHST1, CHST11, CHST6, CLASP1, CLDN4, CLEC2L, CLIP3, CLSTN3, CLTRN, CMAS,
CMBL, CMTM4, COL11A1, COL16A1, COL17A1, COL18A1, COL1A1, COL26A1, COL4A4, COL4A5, COL5A1, COL6A1, COL6A3, COL8A1, COL9A2, CORIN, CORO1A, CORO2A, CPED1, CPLANE1, CPNE4, CRABP2, CRACD, CRAT, CREB3L1,
CRISPLD1, CRYBG2, CSDC2, CSF1, CSGALNACT1, CSMD3, CSPG4, CTCFL, CTPS2, CTSH, CUL9, CXXC5, CYP1A1, CYRIA, CYTH1, CYTH4, DAAM2, DACT3, DAPK2, DBNDD1, DCLK1, DCLK3, DCPH1, DDR1, DDR2,
DENND2C, DENND3, DGKA, DGKK, DHRS13, DHTKD1, DIPK1B, DMBT1, DNAAF3, DNAH10, DNAH2, DNAJA4, DNAJB4, DNAJC18, DNAJC22, DNAJC6, DNASE2, DNM1, DNMT3B, DOCK4, DOK4, DOK5, DPYSL4, DRAXIN, DSE,
DTX1, DTX4, DYNLT3, DYRK3, EBI3, EDEM1, EEF1A2, EEIG2, EFEMP2, EFNB1, EGFL7, ELFN1, ELMOD1, ELOVL7, EML2, ENDOD1, ENO2, EPAS1, EPB41L1, EPHB3, EPHB6, EPHX1, EPN3, EPOR, EPS8L2,
ERBB3, EREG, ETHE1, ETV5, ETV7, EVI5L, EVL, F2RL2, F5, F8, FAHD2B, FAM114A1, FAM13C, FAM171A2, FAM171B, FAM234B, FBF1, FBN1, FBXL16, FBXO41, FCHO1, FDXR, FGD1, FGD4, FGF4,
FGFR1, FGFR3, FIBCD1, FIG4, FLG, FLYWCH1, FNBP1, FNDC4, FOLH1, FOXA3, FOXO6, FRAS1, FRRS1L, FSD1, FST, FUCA1, FUT1, FXYD6-FXYD2, FZD4, FZR1, G0S2, GAB2, GALNT17, GALNT18, GALNT5,
GALNT6, GAREM2, GAS7, GASK1B, GBGT1, GBP2, GCH1, GCNT1, GDAP1, GDF15, GDPD1, GFPT2, GGCX, GJB3, GLCCI1, GLT8D2, GLYAT, GM2A, GNAZ, GNG4, GNG7, GPR137C, GPR161, GPR20, GPR3,
GPRC5B, GPRC5C, GPSM1, GRAMD2B, GREB1, GRINA, GRIP2, GRTP1, GSN, GSTM3, GYG2, GZMB, HACD1, HADH, HAP1, HAPLN1, HAS3, HBE1, HCN4, HDAC11, HDIP1, HEBP1, HECA, HECTD4, HEG1,
HELZ2, HEPHL1, HERC3, HEYL, HID1, HIP1, HLA-DOB, HMX2, HOXC13, HPCAL4, HR, HS1BP3, HS6ST2, HSD17B1, HSD17B4, HSDL1, HSPA12A, HSPB3, ICAM1, IDH1, IDH2, IFNLR1, IGDCC4, IGF2BP1, IGFL3,
IGLON5, IGSF3, IGSF9B, IL10RB, IL11, IL17RD, IL1R1, IL22RA1, IL24, IL2RB, IL34, ILDR2, INKA2, INPP5D, INPP5J, INPPL1, INSYN1, IQGAP3, IRF8, ITGA7, ITGAX, ITGB4, ITIH5, JAG2, JCAD,
JUP, KANK2, KCNA2, KCNA4, KCNAB2, KCNG1, KCNH2, KCNJ15, KCNK1, KCNK6, KCNN1, KCNN4, KCNQ3, KCTD7, KDELR3, KHK, KIAA0513, KIAA1614, KIF17, KIF20B, KIF21B, KIF3C, KIF5A, KIF5C, KIRREL2,
KITLG, KLF18, KLF9, KLHDC7A, KLHDC8B, KLHL22, KLHL24, KLHL25, KLHL36, KLHL4, KLK6, KREMEN1, KRT17, KRT40, KRT8, L2HGDH, LAMA5, LAMP2, LAMP3, LAPTM5, LCA5, LCE1E, LGALS3, LGALS3BP, LGALS7B,
LGALS9C, LGR4, LHX2, LHX5, LIMCH1, LINGO1, LMNB2, LMO7, LMTK1, LMTK3, LOC102724560, LOXL2, LOXL4, LPAR5, LPL, LRATD1, LRATD2, LRRC15, LRRC25, LRRC4B, LRRC75A, LRRN1, LRRTM4, LURAP1, LY6K,
LY96, LYPD5, LYPD6, LZTS1, LZTS2, MAFA, MAGEA10, MAGED1, MAGEH1, MAL2, MAMDC2, MAN1A1, MAN1C1, MANBA, MAOA, MAP7, MAPK9, MARCHF2, MARCHF9, MATN2, MBNL2, MCAM, MCC, MCF2L, MCTP2,
MDFI, MEGF9, MELTF, MEST, METAP1, MFSD6, MGAM, MGAT4A, MGMT, MICOS10-NBL1, MIMS2, MINDY4, MISP, MMP1, MMP14, MMP15, MMP19, MMP2, MOB3B, MOCOS, MOGAT3, MORC4, MOSPD1, MOV10, MOXD1,
MPP2, MPP3, MPP7, MRAP2, MRC2, MRGPRE, MROH1, MSI1, MTMR9, MTSS2, MTURN, MUC1, MXRA8, MYCT1, MYLK, MYO18B, MYO6, MYOM3, MYORG, MYRF, NACC2, NALF2, NAP1L3, NATD1, NAV1,
NBEAL2, NCAM1, NCAPG, NCF2, NCKAP5, NDRG2, NDRG4, NECTIN2, NECTIN4, NEK9, NEMP1, NES, NEURL1, NEURL1B, NFATC4, NHLH2, NHSL2, NINJ1, NIPAL3, NIPAL4, NIPSNAP1, NKD1, NLGN4X, NLRP10, NLRP5,
NMNAT2, NOTCH1, NOTCH3, NPBWR1, NPFFR1, NPRL2, NPTXR, NRCAM, NRIP3, NT5C1A, NTN4, NUP210, NXN, NXPH3, NYAP2, NYNRIN, OAS1, OAS3, ODAD1, OGDHL, OLFM1, OLFML3, OLR1, OPTN, OR51B5,
OSTF1, OSTM1, P3H1, PACS1, PACSIN1, PADI3, PADI4, PAIP2B, PALM, PALM3, PAOX, PAPSS2, PARD6G, PARP10, PARP12, PATJ, PBX1, PBXIP1, PCBP4, PCDH7, PCYOX1, PDCD1, PDE1C, PDE3A, PDE5A,
PDGFRB, PDK3, PDK4, PDPN, PDZD7, PECR, PELI3, PFKFB4, PGCKA1, PGF, PGM3, PGM5, PGPEP1, PHACTR3, PHETA1, PHKA1, PHKA2, PHLDA2, PHOSPHO1, PID1, PIEZO2, PIK3AP1, PIP4K2C, PITPNM1, PKN3,
PLA2R1, PLCB2, PLCD1, PLCD3, PLEKHA4, PLEKHA6, PLEKHA7, PLEKHB1, PLEKHG1, PLEKHG4B, PLEKHH1, PLEKHH2, PLIN2, PLIN3, PLIN4, PLIN5, PLOD1, PLS1, PLXNB2, PMP22, PNKD, PNMA2, PODNL1, POLH, POLR3GL,
PPARG, PPFIA3, PPFIBP1, PPL, PPM1D, PPM1E, PPM1H, PPP1R16B, PPP2R5B, PRAG1, PREX1, PRKCH, PRKD2, PRKG1, PROCR, PRPS2, PRR36, PRRT4, PRSS16, PRTFDC1, PSMB9, PSTPIP2, PTGFR, PTGFRN, PTK7,
PTPRH, PTPRU, PXDN, PYGL, QPRT, RAB11FIP4, RAB15, RAB23, RAB39B, RAB3B, RAB5B, RAB6B, RAB7B, RAB8B, RAC2, RASAL1, RASD2, RASGEF1A, RASSF4, RBP1, RDH10, REEP2, RELN, RET, RETSAT,
RGS14, RGS9BP, RHBDD2, RHBDL3, RHOF, RIMS3, RINL, RIPOR1, RIPOR2, RNF103, RNF157, RORA, ROS1, RPS6KA1, RPS6KA3, RPS6KA6, RRAGD, RRM2B, RTL5, RUNX3, RWDD2A, S1PR3, SAA2, SAMD12, SAMHD1,
SANBR, SARDH, SBK1, SCAMP5, SCARB2, SCCPDH, SCD5, SCEL, SCGB1D1, SCN2B, SCN4B, SCNN1A, SDC1, SDC3, SDF2L1, SDK2, SEC14L2, SEL1L3, SELENON, SEMA3F, SEMA3G, SEMA4B, SEMA4G, SEMA6B, SEPTIN3,
SEPTIN5, SEPTIN6, SEPTIN8, SERINC2, SERPINB5, SESN3, SETD3, SH2B2, SH3BGRL2, SH3BP1, SH3BP2, SH3PXD2A, SH3PXD2B, SH3TC1, SHANK1, SHANK2, SHANK3, SIDT2, SIRT2, SKAP1, SLAMF7, SLC12A7, SLC12A8, SLC16A10, SLC16A12,
SLC16A2, SLC16A3, SLC17A5, SLC18A2, SLC18A3, SLC1A3, SLC22A17, SLC22A31, SLC25A27, SLC25A29, SLC25A30, SLC27A2, SLC2A10, SLC2A12, SLC2A3, SLC30A3, SLC37A1, SLC38A3, SLC40A1, SLC44A2, SLC44A3, SLC47A1, SLC48A1, SLC4A11, SLC52A1,
SLC6A12, SLC7A3, SLC7A8, SLC8A2, SLC8B1, SLC9A5, SLC9A7, SLFN12L, SLFN5, SMARCA1, SMARCA2, SMIM10L2B, SMOX, SMPDL3B, SMTNL2, SNAP29, SNAP91, SNN, SNRPN, SNTA1, SNTB2, SNX21, SNX33, SNX7, SORBS1,
SORL1, SORT1, SPHK1, SPMIP9, SPOCK1, SPSB4, SPTB, SRCIN1, SRGAP2, SRPX2, SSC4D, ST3GAL2, STARD10, STARD4, STAT5A, STBD1, STIM1, STMN3, STOM, STON2, STRA6, STX16, STX7, STXBP1, STYK1,
SUGCT, SULF1, SULT1A1, SUN3, SUOX, SV2A, SYCP2, SYK, SYNGR1, SYNPO2L, SYT16, SYT17, SYTL4, SYTL5, TAFA2, TAFA5, TAMALIN, TBC1D10A, TBC1D2, TBC1D8, TBC1D8B, TCAF1, TCEAL2, TCP11L1, TDRKH,
TENT5C, TEX9, TFDP2, THBS3, THRA, THY1, TIGAR, TIMP2, TIMP3, TJP3, TLCD3B, TLCD4, TLX2, TM7SF3, TMCC2, TMED8, TMEM106C, TMEM151A, TMEM200A, TMEM255A, TMEM263, TMEM38A, TMEM40, TMEM41B, TMEM54,
TMEM63A, TMEM63B, TMF1, TMOD2, TMPRSS15, TMUB1, TNFAIP1, TNFAIP2, TNFRSF14, TNFSF9, TNIP3, TOM1L2, TOP2A, TOR3A, TOX4, TP53I11, TP53I13, TP53INP2, TRANK1, TREM2, TRIM22, TRIM3, TRIM62, TRIML2, TRO,
TRPV4, TSHZ2, TSPAN1, TSPAN10, TSPAN11, TSPAN13, TSPAN33, TSPAN9, TTC28, TTC39A, TTC39B, TTYH2, TTYH3, TUB, TUBA3C, TUBA4A, TUBB2B, TUBB4A, UAP1L1, UBA7, UBE2H, UBE2L6, UBE2QL1, ULK2, UNC13A,
UNC13D, USH1C, USH1G, USP11, VAMP5, VAMP8, VASH1, VAT1L, VLDLR, VPS37D, VSIG2, VWA5A, VWA5B2, WBP2, WHRN, WLS, WNT3A, WNT9A, XG, XIRP1, YPEL2, ZBTB46, ZCCHC24, ZDHHC13, ZFHX2,
ZFP82, ZFP90, ZFYVE1, ZNF260, ZNF362, ZNF467, ZNF469, ZNF517, ZNF623, ZNF736, ZNF774

Down-regulated or lower (1156):
AATF, ABCE1, ABCF1, ABL1, ACOD1, ACTG1, ACTL6A, ACTN1, ACTN4, ACTR3, ACTR5, ACY1, ADAMTS6, ADAT3, ADCY8, ADGRA3, ADI1, ADIPOR2, ADISSP, ADRM1, ADSL, AFG3L2, AIFM2, AIMP2, AK2,
AK6, AKAP1, AKAP8, AKT1S1, ALDH18A1, ALDH1L1, ALG1, ALG13, ALG3, ALKBH3, ALYREF, AMOTL2, AMPD2, ANAPC15, ANKLE2, ANKRD50, ANP32B, ANXA2, ANXA3, ANXA7, AP1M1, AP3D1, AP5S1, APBB2, APEX1,
API5, ARB2A, ARFGAP2, ARHGAP11A, ARL4A, ARMC10, ARMC5, ARMC6, ARMC8, ARPC1A, ARPC4-TTLL3, ASPSCR1, ASXL1, ATAD3B, ATF5, ATG3, ATP5F1A, ATP5F1B, ATP5F1D, ATP5PB, ATRIP, ATXN2L, ATXN7L3, BACC1, BAG1,
BAG6, BAHD1, BCAP31, BCCIP, BCL11A, BCLAF1, BCS1L, BICD1, BICRAL, BLMH, BMS1, BNIP1, BOD1, BOK, BOP1, BRD2, BRD4, BRIX1, BTBD3, BTN3A3, BUD31, BZW2, C11orf58, C1QBP, C8orf33,
C8orf82, CACNA2D1, CACTIN, CAPN15, CAPNS1, CAPZB, CARD10, CARM1, CASC3, CASD1, CBX3, CC2D2A, CCAR1, CCAR2, CCDC107, CCDC124, CCDC47, CCDC59, CCDC80, CCDC85B, CCDC85C, CCDC86, CCDC97, CCDC9B, CCN2,
CCND2, CCNI, CCNJL, CCNQ, CCNY, CCT2, CCT3, CCT4, CCT5, CCT6A, CDC20, CDC42EP1, CDCA4, CDCA5, CDH2, CDK4, CDKN1B, CDV3, CEBPZ, CELF1, CENPB, CENPO, CERS2, CHERP, CHMP6,
CHORDC1, CHRAC1, CLIC1, CLINT1, CLN6, CLNS1A, CLPTM1L, CLUH, CMSS1, CMTM3, CNBP, CNDP2, CNN3, CNOT3, CNOT7, COASY, COL5A3, COLGALT1, COMMD3-BMI1, COMMD9, COPS3, COQ2, COTL1, COX10, COX20,
CPSF6, CRCP, CREBBP, CRIM1, CS, CSDE1, CSNK1G2, CSRP1, CTAG2, CTBP1, CTBP2, CTCF, CTDNEP1, CTDP1, CTDSP1, CTU2, CTXN1, CUL3, CUX1, CWC22, CYP51A1, CYRIB, DARS1, DAZAP1, DAZAP2,
DBF4, DBNL, DCAF1, DCAF13, DCBLD1, DCTN4, DCTN6, DCTPP1, DCUN1D5, DDX1, DDX18, DDX39A, DDX39B, DDX3X, DDX49, DDX51, DDX54, DDX56, DEK, DGKZ, DHX15, DHX30, DHX33, DHX34, DHX37,
DHX9, DIMT1, DKC1, DMAC2, DNAJB12, DNAJC11, DNAJC2, DNAJC5, DNAJC7, DNAJC9, DNLZ, DNM3, DNMT1, DNMT3A, DOHH, DOT1L, DPEP2, DPEP3, DPF2, DPF3, DPH2, DPP3, DPP9, DUS3L, DUSP12,
DUT, DYRK1A, E2F3, E2F4, EBNA1BP2, ECSIT, EDN1, EEF1AKMT4, EEF2KMT, EFHD2, EFTUD2, EID1, EIF2A, EIF2B5, EIF2S1, EIF3B, EIF3D, EIF3G, EIF3I, EIF3J, EIF4A1, EIF4A3, EIF4E2, EIF4EBP1, EIF4H,
EIF5AL1, EIF6, EIPR1, ELAC2, ELAVL1, ELOF1, ELP3, EMC1, EMC4, EMC8, EMG1, EMP3, ENO1, ENOPH1, EOLA2, EP300, EPC2, ERBIN, ERLIN1, ETS1, ETS2, EWSR1, EXOSC10, EXOSC3, EXOSC5,
EZR, FAAP100, FABP5, FADD, FAF2, FAM120A, FAM133B, FAM168B, FAM174C, FAM193A, FARSA, FARSB, FASN, FASTKD3, FBXL14, FBXO5, FERMT2, FGF1, FIGN, FIS1, FIZ1, FJX1, FKBP1A, FLNA, FLRT2,
FN1, FOSL1, FOSL2, FOXC1, FOXD1, FOXJ3, FRMD5, FRMD6, FSTL3, FTSJ3, FUBP1, FUS, FUT8, G3BP1, G6PC3, GADD45GIP1, GAGE12C, GAGE12D, GAGE12E, GAR1, GATAD2A, GATB, GCDH, GCLC, GET3,
GFER, GIGYF2, GLIPR1, GLRX5, GLS2, GLYR1, GNB1, GNG11, GNG5, GNL3L, GOSR1, GPAT3, GPAT4, GPATCH4, GPC1, GPR132, GRB10, GRPEL1, GRWD1, GSK3B, GTF3C2, GTPBP4, GTPBP6, H1-2, H2AC19,
H2AC6, H2AZ2, H2BC12, H2BC21, H2BC5, H3-3B, H4C15, HAUS7, HCFC1, HDAC7, HDDC2, HDGF, HDHD5, HERC4, HGH1, HIRA, HIVEP1, HM13, HMBOX1, HMBS, HMGB1, HMGCR, HMGCS1, HMGN2, HNRNPA0,
HNRNPA1, HNRNPA2B1, HNRNPA3, HNRNPAB, HNRNPC, HNRNPD, HNRNPDL, HNRNPF, HNRNPH1, HNRNPK, HNRNPL, HNRNPM, HNRNPR, HNRNPU, HNRNPUL1, HOOK2, HPS4, HRNR, HSP90AB1, HSPA9, HSPBP1, HUS1, IFRD2, ILF2, ILF3,
IMP4, IMPDH2, ING5, INHBA, INO80, INPP5A, INTS10, INTS15, INTS9, IPO4, IRS1, ITFG2, ITGA3, ITPK1, JMJD4, JMJD8, JUN, KARS1, KAT5, KAT6B, KCNK12, KCTD15, KDM2A, KEAP1, KHDRBS1,
KHSRP, KIFC3, KIRREL1, KIRREL3, KLF13, KLF16, KLF6, KLF7, KMT2E, KNOP1, KPNA4, KPNB1, LANCL2, LAP3, LARP1, LARP4B, LAS1L, LATS1, LDHA, LDLRAD3, LMNA, LMNB1, LMNB2, LNP1, LOC112694756,
LONP1, LRIG3, LRRC4C, LSAMP, LSG1, LSM1, LTBP3, LTV1, LYAR, LYPLA1, LYRM4, MACROH2A1, MAF1, MAGEA12, MAGEA4, MAGEA6, MAGEA8, MANBAL, MAP2K3, MAP2K7, MAP3K4, MAPRE1, MARS1, MARS2, MAZ,
MB21D2, MBNL1, MCL1, MCM3, MCM3AP, MCM5, MCM6, MCM7, MCM9, MCMBP, MCRIP1, MCRS1, MDN1, MED16, MED26, MED28, MED6, MEMO1, MEN1, MEPCE, METTL1, METTL2A, METTL9, MGST1, MICOS13,
MID1IP1, MIDEAS, MIMS1, MIX23, MKKS, MLLT1, MLST8, MMP9, MOGAT1, MPHOSPH10, MPP3, MRFAP1, MRFAP1L1, MRM1, MRPL1, MRPL11, MRPL12, MRPL15, MRPL20, MRPL21, MRPL24, MRPL3, MRPL4, MRPL47, MRPL48,
MRPL9, MRPS16, MRPS17, MRPS18B, MRPS2, MRPS23, MRPS34, MRPS35, MRPS7, MRRF, MRTO4, MSANTD3, MSL1, MSL2, MSN, MTCH1, MTFP1, MTHFD1L, MTHFD2L, MTIF2, MTMR1, MTPAP, MTRR, MVK, MYBBP1A,
MYC, MYH9, MYL12A, NAA60, NACA, NACC1, NAP1L1, NAT10, NCLN, NCOA5, NCOA6, NDC1, NDUFB9, NDUFS6, NEDD4, NEDD4L, NEIL2, NELFB, NELFCD, NETO1, NF2, NFIX, NFKB1, NFYA, NFYC,
NHEJ1, NHP2, NIP7, NLE1, NLN, NLRP2B, NME2, NME7, NMT1, NOB1, NOC2L, NOC4L, NOG, NOL10, NOL11, NOL6, NOL7, NOLC1, NOP14, NOP16, NOP2, NOP56, NOP58, NPM1, NPM3,
NRBP1, NSA2, NSD2, NSFL1C, NSMAF, NSUN2, NUDC, NUP107, NUP153, NUP35, NUP50, NXT1, OGA, OGFOD3, OSBPL10, OSER1, OSGEP, OTUB1, OTUD4, PA2G4, PABPC1, PABPC4, PABPN1, PAFAH1B1, PAICS,
PAIP1, PAK1IP1, PALM2AKAP2, PANK2, PARP1, PATL1, PCBP1, PCBP2, PCGF6, PCLO, PCNX4, PDCD10, PDCD11, PDCD2, PDGFC, PDHB, PDLIM7, PEBP1, PELP1, PES1, PEX5, PFAS, PGAM5, PGK1, PHB1,
PHB2, PHF19, PIGW, PITPNB, PKM, PLAGL2, PLAU, PLK1, PMEPA1, PMM2, PMVK, PNMA1, PNO1, PNPT1, POLD1, POLD2, POLDIP3, POLE3, POLR1D, POLR1E, POLR1G, POLR2A, POLR2E, POLR3B, POLR3E,
POLR3H, POLRMT, POMP, POTEF, PPA1, PPAN-P2RY11, PPIF, PPP1CA, PPP1CC, PPP1R11, PPP2CA, PPP2R1A, PPP2R2A, PPP4C, PPP4R1, PPP4R3A, PPRC1, PQBP1, PRC1, PRCC, PRELID1, PRKAB1, PRKD3, PRMT1, PRMT3,
PRMT5, PRMT6, PRNP, PRPF19, PRPF3, PRPF4, PRPS1L1, PRRC2A, PSMA3, PSMA6, PSMA7, PSMB2, PSMB3, PSMB4, PSMB5, PSMB6, PSMB7, PSMC1, PSMC2, PSMC3, PSMC4, PSMC5, PSMC6, PSMD11, PSMD12,
PSMD13, PSMD14, PSMD3, PSMD4, PSMD6, PSMD7, PSMD8, PSME3, PSMF1, PSMG2, PTBP1, PTDSS1, PTGES2, PTMA, PTP4A2, PTPN2, PTPN23, PTRHD1, PTTG1IP, PTX3, PUF60, PUM3, PUS1, PUS7, PVR,
PWP1, PYCR3, QRICH1, QSOX2, QTRT1, QTRT2, R3HDM1, RAB10, RAB1B, RAB2A, RAB34, RAB35, RAB7A, RAB8A, RABEP2, RABEPK, RACK1, RAD23A, RALY, RAN, RANBP1, RARA, RAVER1, RBM10, RBM14-RBM4,
RBM15B, RBM19, RBM22, RBM25, RBM3, RBM42, RBM48, RBMX, RCC1, RCC2, RCL1, REXO1, RGMB, RHOA, RHOB, RIOX2, RNASE1, RNASE3, RNF126, RNF167, RNPS1, RP9, RPF2, RPIA, RPL12,
RPL19, RPL35, RPS12, RPS24, RPS6KA4, RPUSD1, RRP12, RRP15, RRP1B, RRP36, RRP9, RRS1, RSL24D1, RUNX1, RUVBL1, RUVBL2, RXRB, RXYLT1, RYK, SAE1, SAFB, SAFB2, SAMD1, SAPCD2, SART1,
SCAF1, SCAF8, SCFD2, SCO2, SECISBP2, SEH1L, SEMA3C, SENP3, SEPHS1, SEPTIN7, SERBP1, SERPINE1, SERPINE2, SET, SETD1A, SETD5, SF1, SF3A2, SF3B1, SF3B2, SF3B4, SFMBT1, SFPQ, SFSWAP, SFXN4,
SGTA, SH3GL1, SHISA5, SHISA9, SHLD2, SIAH1, SLC1A5, SLC20A2, SLC25A21, SLC25A26, SLC25A38, SLC29A1, SLC2A1, SLC35B2, SLC35F2, SLC35H1, SLC39A10, SLC39A7, SLC3A2, SLC43A3, SLC5A6, SLC7A5, SLTM, SLX9, SMARCA4,
SMARCB1, SMARCD1, SMC4, SMIM10L1, SMIM44, SMIM7, SMN1, SMURF1, SMYD5, SNRNP40, SNRPA1, SNRPB, SNRPB2, SNRPD2, SNU13, SNX17, SPCS2, SPG21, SPPL2A, SPPL3, SRF, SRFBP1, SRMS, SRP68, SRRM1,
SRRT, SRSF1, SRSF2, SRSF3, SRXN1, SSB, SSNA1, SSRP1, STARD13, STOML2, STRN4, SUMO2, SUV39H1, SUV39H2, SYDE1, SYMPK, SYNCRIP, SZRD1, TAF5L, TAF6, TAF6L, TAGLN, TAGLN2, TARDBP, TARS1,
TASOR2, TATDN1, TAX1BP3, TBL1X, TBL1XR1, TBL3, TCERG1, TCF7L1, TCP1, TDP1, TEAD4, TENT4A, TET3, TFAP4, TFB2M, TFPI, TFRC, TGM2, THAP12, THAP4, THBS1, THG1L, THOC1, THOC6, TIMCC,
TIMM13, TIMM23, TIMM44, TIMM8B, TJP1, TKT, TLCD1, TLCD3A, TLNRD1, TM9SF4, TMEM126A, TMEM18, TMEM39B, TMEM43, TMEM87A, TMX2, TNFRSF11B, TNNC1, TNPO2, TOMM22, TOMM40, TOMM6, TOMM70, TOP1MT, TP53,
TPGS1, TPM1, TPM3, TPM4, TRA2B, TRAF1, TRAP1, TRAPPC10, TRIM27, TRIM28, TRIM41, TRIM44, TRIO, TRIP10, TRMO, TRMT61A, TRMU, TSR1, TSR3, TTC27, TUBA1B, TUBA1C, TUBB, TUBB6, TUBGCP2,
TUFM, TUFT1, TUSC1, TWNK, TXNDC5, TXNL1, TXNL4A, TXNRD2, TYMS, TYW3, U2AF2, U2SURP, UAP1, UBA2, UBAP2, UBAP2L, UBE2D3, UBE2E2, UBE2E3, UBE2G1, UBE2I, UBE2L3, UBE2N, UBE2R2, UBE2S,
UBE2V1, UBE2Z, UBIAD1, UBL4A, UBP1, UBTF, UBXN6, UHRF1, UMPS, UNG, UPF1, UPF2, UQCRFS1, URB2, URI1, USP14, USP21, USP32, USP36, USP39, USP40, USP5, USP7, UTP14A, UTP18,
UTP20, UTP6, VAPA, VBP1, VCL, VCP, VDAC1, VDAC3, VGF, VIM, VOPP1, VPS25, VPS51, VPS53, VPS72, VTI1B, VXN, WBP11, WDR1, WDR12, WDR18, WDR3, WDR33, WDR4, WDR43,
WDR46, WDR5, WDR6, WDR74, WDR75, WDR77, WDR82, WIZ, WNT5B, XAB2, XPO1, XPO4, XPO5, XPO6, XPOT, XRCC6, XRN2, YDJC, YES1, YJU2, YRDC, YWHAE, YWHAQ, YWHAZ, ZBED3,
ZBTB2, ZBTB38, ZC3H15, ZC3H18, ZCWPW1, ZFAND2B, ZFAND3, ZFP36L1, ZFP36L2, ZFP91, ZFR, ZMIZ2, ZNF142, ZNF146, ZNF207, ZNF22, ZNF428, ZNF503, ZNF511, ZNF574, ZNF598, ZNF608, ZNF628, ZNF639, ZNF655,
ZNF668, ZNF689, ZNF703, ZNF787, ZYX, ZZZ3
